# CPC017 ASC 24H-hispidin-10.0

Organism: Homo sapiens
Source: Enrichr library LINCS L1000 Chem Pert
Set type: genes differentially expressed after treatment with a drug or compound
Resource: https://clue.io/

Up-regulated or higher (79):
AAGAB, ACTL7A, ADGRG1, AKIRIN2-AS1, AKR1A1, ALG8, ANO10, APEH, ARIH2, CDC16, CEP104, CLEC16A, DPY19L2P2, ELF5, FERMT2, FOXM1, IDUA, IFT74, IMPG1, IPO7, ITGA7, JAG2, KCNQ2, KLHL26, KLHL27,
KNOP1, KRT4, L1CAM, LAMP2, LMX1B, MAPRE3, MEIS3P1, MT1G, MVB12B, NBR1, NOX4, NPAS2, NR4A1, NRXN2, NTRK2, PLP1, PLSCR2, PLXDC1, PLXNA1, PODXL, PPP1R14B, PPP2R5D, PRKX, PRPF18, RELB,
RFPL2, RFX1, RNASEH2A, SCYL3, SIGLEC8, SIKE1, SLC22A1, SLC29A1, SLC30A10, SLC3A2, SOD2, SPICE1, SPINK2, SQLE, SRC, SSTR3, SYNRG, SYTL2, TAF6, TAPBPL, TBC1D1, TCF20, TJAP1, ULK2, VIPAS39,
WFDC8, ZBTB24, ZCCHC24, ZNF407

Down-regulated or lower (28):
- MAPKAPK5 (MAPK activated protein kinase 5)
- CEP83 (centrosomal protein 83)
- NOL3 (nucleolar protein 3)
- CASP2 (caspase 2)
- CREB3L1 (cAMP responsive element binding protein 3 like 1)
- ITGAE (integrin subunit alpha E)
- TBC1D31 (TBC1 domain family member 31)
- PAK4 (p21 (RAC1) activated kinase 4)
- DNAJC4 (DnaJ heat shock protein family (Hsp40) member C4)
- DSCR4 (Down syndrome critical region 4)
- ZNF79 (zinc finger protein 79)
- BFAR (bifunctional apoptosis regulator)
- RASGRF1 (Ras protein specific guanine nucleotide releasing factor 1)
- RETREG2 (reticulophagy regulator family member 2)
- PIN1 (peptidylprolyl cis/trans isomerase, NIMA-interacting 1)
- CCDC25 (coiled-coil domain containing 25)
- CCNC (cyclin C)
- OPLAH (5-oxoprolinase, ATP-hydrolysing)
- ZNHIT3 (zinc finger HIT-type containing 3)
- DR1 (down-regulator of transcription 1)
- SMARCA4 (SWI/SNF related BAF chromatin remodeling complex subunit ATPase 4)
- ZNHIT2 (zinc finger HIT-type containing 2)
- AP1M2 (adaptor related protein complex 1 subunit mu 2)
- ZNF783 (zinc finger protein 783)
- FBRS (fibrosin)
- CPNE3 (copine 3)
- ZNHIT6 (zinc finger HIT-type containing 6)
- ATG9A (autophagy related 9A)
